Experiment: HOXB7
Organism: Homo sapiens
Source: ChEA3 benchmark signatures
Content: genes that change after knockdown of a transcription factor in a lymphoblastoid line

Genes (600):
ABL1, ABRAXAS2, ACAD10, ACKR1, ACSL4, ACSL5, ACSM3, ADAM15, ADAM8, ADNP, ADRB2, AIG1, AJUBA, AKAP13, ALCAM, ALG12, ANKRD10, ANKRD22, ANKRD46, ANXA1, AP2B1, APTX, ARHGAP30, ARIH2, ASAP1,
ASCC2, ASF1A, ASXL2, ATL3, ATM, ATOSB, ATOX1, ATP2C1, ATP5F1A, ATP6AP1, ATP6AP2, ATP6V0B, ATP6V1E2, ATXN2, AURKAIP1, AVEN, B9D1, BCAT2, BCS1L, BEX4, BIRC3, BIRC6, BIVM, BLCAP, BMF,
BRD3OS, BRD7, BRMS1, C19orf12, C1QBP, C21orf91, C2CD5, CACNA1S, CACYBP, CAPS2, CARD6, CCDC137, CCDC14, CCDC90B, CCDC92, CCDC93, CCL22, CCNB1, CCND1, CCNE2, CCR7, CD27-AS1, CD47, CD86, CDC16,
CDC42EP4, CDKN2A, CDT1, CEP170, CEP85, CGGBP1, CHLSN, CHMP1B, CHMP2B, CIAO2A, CITED2, CKB, CLEC16A, CLIC6, CLIP1, CLIP3, CLN3, CLN6, CLYBL, CNOT6L, COPS6, COQ10B, CORO1B, COX4I1, CPTP,
CPXM1, CRLF3, CSRP1, CTSS, CTSW, CUTA, CXCL8, CYB561D1, CYB561D2, CYB5A, CYBRD1, CYP20A1, D2HGDH, DBNDD1, DCAKD, DCTN2, DDB1, DDR1, DDX17, DDX41, DDX6, DENND2D, DENR, DESI1, DGAT2,
DGCR6, DHRS11, DHX15, DHX38, DHX40, DIS3, DNAJA2, DNAJB6, DNAJC17, DPM1, DRAM1, DTX2, DUSP4, EBAG9, ECI2, EDRF1, EEF1AKMT3, EEIG1, EIF3B, EIF4EBP2, ELF1, EML4, ENOPH1, ENPP2, ENTREP3,
ESAM, EVI2B, EWSR1, EXOC7, EXT2, FAAP20, FADS1, FAM193A, FAM221A, FAM30A, FAM76B, FBXL15, FBXO6, FCER2, FGFR4, FHL2, FOSL1, FOXO4, FSCN1, GABARAPL2, GAK, GAR1, GATAD2A, GCH1, GDF15,
GEMIN2, GFPT1, GLYCTK, GMFB, GMIP, GMPPA, GNG8, GOLPH3L, GPR137, GPRC5C, GPT2, GPX7, GRAMD1A, GRM8, GRN, GRWD1, GSDME, GTF2H3, GTPBP4, GUCD1, H1-2, H2AC6, H2BC12, H4C8, HACD3,
HAUS1, HDHD5, HEBP2, HELLS, HEXIM2, HGS, HIBADH, HLA-DOB, HLA-DRB5, HMGN1, HNRNPD, HNRNPDL, HNRNPM, HOXB7, HPS5, HSPA5, IFFO1, IFI44, IFNA2, IL1R2, IMP3, IMPDH2, INO80C, INPP4B, INSM1,
INTS8, IQCK, IRF5, ISCU, ISG20L2, ITGB5, JADE3, JUN, KANK2, KARS1, KAT6B, KATNBL1, KATNIP, KCNE5, KCNMB2, KIAA0586, KIAA0930, KIAA1143, KIAA1586, KLHL12, KLHL3, KLHL7, KLHL9, KPNA5, KRT10-AS1,
KXD1, LACTB, LACTB2, LCMT1, LEMD2, LETMD1, LGALS1, LGALS8, LHFPL2, LHX2, LILRB2, LIN7A, LIN9, LINC00174, LIPA, LIPT1, LOC100506548, LONRF1, LRP8, LRSAM1, LSG1, LTA, LY86, LYRM2, M6PR,
MAP3K10, MAP3K4, MAP4K5, MAP7D1, MAPKAP1, MAPKAPK5-AS1, MARCHF3, MARCHF5, MARK3, MCEE, MCHR2, MEF2A, MEX3C, MFF, MFHAS1, MIB1, MKRN2, MMGT1, MOB3A, MOXD1, MRPL3, MRPS6, MRPS9, MTBP, MTDH,
MTFR1L, MTMR6, MTMR9, MX2, MXD1, MYO5A, MZT1, NAA10, NABP2, NANS, NCBP2, NCOA3, NDRG3, NDRG4, NECAP2, NEK6, NEO1, NEUROG2, NFAT5, NFE2L2, NHLRC2, NIT1, NLN, NLRP7, NOL4,
NOP10, NOP58, NPAT, NR2C2, NSF, NSG2, NSUN2, NSUN6, NUB1, NUDT2, NUDT7, NUFIP2, NUP107, NUP88, OAF, OAS2, ODAD3, OGDH, OPA1, OXR1, P4HB, PARK7, PARL, PATL1, PAXX,
PBDC1, PCED1A, PDLIM7, PDXK, PDZD8, PELI1, PES1, PEX11B, PFDN1, PFN2, PGBD2, PKD2, PLAGL2, PLBD1, PLPP3, PLPPR5, PMAIP1, PNKD, PNMA1, PNOC, PNPLA2, PNRC2, POGLUT3, POLB, POLR3F,
POP1, PPP2R2A, PPP4C, PRCP, PRKCH, PRKRA, PROSER1, PRPSAP2, PRRT3, PSIP1, PSMB1, PSMD3, PSMD9, PSME4, PTBP2, PTBP3, PUS7, QTRT2, RAB11A, RAB23, RAB37, RAD23A, RAD23B, RALA, RALGDS,
RAMP2, RASA1, RBM12B, RBM43, RC3H2, RERE, REXO2, RHNO1, RHOG, RNF121, RNF141, RNF187, RNF20, RNFT2, RPA3, RPAIN, RPE, RPL13A, RPL22, RPS9, RPUSD4, RRN3, RRP15, RRP36, RSBN1L,
S100A10, S100A9, SAMD4B, SAR1B, SAT1, SC5D, SCO2, SDSL, SENP2, SENP5, SEPHS1, SEPHS2, SEPTIN11, SERINC3, SERPINE2, SESN3, SF1, SFMBT2, SFR1, SGMS1, SH3BP1, SH3GLB1, SKAP1, SLC12A4, SLC18B1,
SLC25A1, SLC25A36, SLC25A4, SLC31A2, SLC35H1, SLC38A1, SLC39A8, SLC44A2, SLC52A2, SLC5A6, SLC7A7, SLC8B1, SLC9A1, SLC9A7, SLF2, SLFN11, SLTM, SMC4, SMUG1, SMYD3, SNCA, SNORD89, SNX10, SNX11, SNX5,
SP140, SP4, SPDYE7P, SPECC1L, SPOUT1, SPPL2A, SPSB3, SPTLC1, SRP54, SRPK1, SSBP3, SSH1, ST3GAL2, STAMBPL1, STX16, STX18, STX4, STX8, SUCLG1, SYNE2, SYNJ2BP, SYT11, TAPT1-AS1, TATDN3, TBC1D10B,
TBC1D10C, TBXAS1, TDRD7, TGFBI, TGM2, THRAP3, TIMM44, TIPE2, TLR10, TM2D3, TM9SF2, TM9SF4, TMC6, TMEM117, TMEM132A, TMEM243, TMEM39B, TNF, TNFRSF1B, TNS3, TP53, TP53INP2, TRABD, TRABD2A, TRAPPC1,
TRAPPC4, TRIM11, TRIP10, TRIP11, TRMT10A, TRMT10C, TSLIG3C, TSPAN3, TST, TTC3, TTC9, TUBB2B, TXNDC9, TYK2, TYMSOS, TYROBP, TYW2, TYW3, UBE2E1, UBE3B, UBXN1, UBXN2A, UQCRQ, USF1, USP14,
USP39, VAMP3, VEZF1, VPS26A, VPS33B, VPS35, VPS4B, VPS51, WDR18, WDR41, WDR55, WIPI1, WIPI2, XBP1, XPNPEP1, XRN1, YAF2, YME1L1, YRDC, ZBED4, ZBTB33, ZBTB34, ZBTB4, ZBTB46, ZBTB5,
ZCWPW1, ZDHHC6, ZFYVE26, ZNF142, ZNF146, ZNF207, ZNF215, ZNF280C, ZNF30, ZNF385D, ZNF512, ZNF561, ZNF581, ZNF607, ZNF629, ZNF671, ZNF681, ZNF691, ZNF707, ZNF79, ZNF804A, ZNF827, ZNHIT6, ZSWIM3, ZW10
